Organism: Homo sapiens
Source: Enrichr library LINCS L1000 Chem Pert Consensus Sigs
Set type: genes differentially expressed after treatment with a drug or compound
Resource: https://maayanlab.cloud/sigcom-lincs/#/Download

Up-regulated or higher (246):
ABL1 ADAMDEC1 ADCY9 ADGRL2 AFF1 AGTR1 AHR AHSP AKR1B10 AKR7A3 ALAS2 ALDH1A1 ALDOB AMIGO2 ANPEP ANXA1 ANXA2 ANXA4 ARNT2 ATP10D ATP13A3 BASP1 BICC1 BID BLNK
BLVRB BMPR1A CAMP CAPN2 CCL5 CDC42EP3 CDH3 CDK14 CFD CHST15 CLC CLDN7 CLIC2 CLIC3 COL4A5 CPB1 CRABP2 CSRP1 CSTA CTNND1 CXCL6 CYBRD1 CYP1B1 CYP3A4 DCPH1
DEFA4 DEFA5 DHRS7 DHRS9 DICER1 DIO1 DMXL1 DMXL2 DNAJB4 DPP4 DPYD DTX4 DUSP3 DUSP5 DYNLT1 DYNLT3 EAPP EFEMP1 EFR3A ELANE ELK3 ENC1 EREG EXT1 FAM3C
FCGR2B FCGR2C FEZ1 FGB FGF13 FKBP11 FLNC FSD1 FUCA1 FXYD3 FXYD5 GALC GALNT1 GALNT3 GC GJA1 GLIPR1 GLUD1 GNLY GOLGA4 GOLM1 GSDME GULP1 GYPC GZMB
HBB HBD HDDC2 HEPH HERPUD1 HHEX HIC2 HMGCS1 HNRNPH2 HOMER3 HOPX HOXB2 HSPA6 IGFBP6 IL13RA1 IPO13 ITGA5 JCHAIN KAT2B KDM3B KLRD1 KLRK1 KRT15 KRT19 KRT23
KRT7 LAT2 LCN2 LGALS1 LMO2 LYN LYZ MAGEA12 MAGEA3 MAGEA6 MAOA MAPK6 MCFD2 MCM6 MDFIC MEIS2 MELK MGAT2 MICU2 MLPH MNDA MRPS16 MS4A3 MS4A6A MSL1
MSMB MTMR11 NAV3 NDFIP1 NFE2 NOP10 NPRL2 NR2F6 NR3C1 NRGN NT5E NTS OBSL1 P3H2 PACSIN3 PCTP PDGFRL PFKM PHF3 PLAC8 PLEKHF2 PLK2 PLOD2 PLSCR4 PLXNB2
PMM2 POLE2 PPIP5K2 PPL PPP1R3C PRKD3 PRR15L PSTPIP2 PUDP QPCT RAB25 RAP2B RBM47 REG1A REG3A RGS4 RNASE2 RND3 RNF11 RNF128 RNF19B RNF6 ROR2 RTN1 S100A12
S100A8 S100A9 S100P SEC23A SEC24A SEC24D SECTM1 SELENBP1 SENP6 SERPINB2 SFRP1 SGMS1 SLC1A1 SLC43A3 SLC4A1 SLC4A4 SLC7A7 SMC1A SMPDL3A SNCA SNX10 SP3 SPOCK1 SRGN SRP54
SSX1 STK26 STRN3 TARP TBC1D9 TBX3 TES TFPI TM4SF4 TNFSF10 TNKS2 TPD52L1 TPST2 TSPAN1 TVP23B TXNDC9 UBE2A VCAN VIM VPS28 ZFP36L2

Down-regulated or lower (245):
PTDSS1, E2F2, TUBB2B, AAMDC, OLFM1, FASN, NR4A2, HEY1, CADM1, SCGB2A2, CAPRIN1, AREG, MATN2, GALNT2, A2M, TFRC, PGK1, HPCAL1, GAA, ZW10, CD1B, FGFR1, TAF9B, GAS2, EGR2,
THBS4, TGFBR2, SLC75A1, G0S2, PDLIM1, EIF4G2, CHMP4A, EXOC5, TYRP1, AGAP1, COL4A2, TFF3, S100B, ANGPTL2, E2F5, DKK3, SLC25A14, CXCL14, UCP2, UBE2G2, KLK11, GPM6B, TIAM1, SFRP4, PSAT1,
SCNN1A, NSG1, NEBL, CHRDL1, SFTPB, LDLRAD4, STK32B, DCBLD2, GGCT, ANO1, CLNS1A, CHEK1, TOX, MCAM, MIA, CNIH4, SLC35G2, RARRES2, NAP1L1, WFDC1, PCDH9, CD1E, MAP1B, LEF1, CKLF,
GEM, SYBU, VPS35, PLEKHM1, RNF167, PDZD2, TNNC1, ENSA, RBP1, HLA-C, CHI3L1, TIMP3, TENT5A, IL11, BCL11B, CRK, CKB, PTGDS, USP9Y, PAK1, FABP5, ITM2A, ACP6, TUBA1A, HTRA1,
HP, DDX5, RGCC, LAMP3, PYGB, LEFTY1, MXRA7, MAMLD1, ARHGEF6, CLGN, MECOM, GSTM3, PIP, PLEKHB1, MXRA5, TSPAN8, SIRT3, PTPRCAP, BEX3, ZMAT3, PFKP, ALDH5A1, CYP26B1, SOX17, FOSB,
S100A2, PITPNC1, FAM107A, THYN1, PNMA1, STK10, GPM6A, ACD, RPS4Y1, HRAS, DECR1, VWF, KDM5D, IL7R, LGALS3BP, IFI6, MAP2K6, COX5A, CXADR, SCML1, YWHAB, LPL, APOLD1, CCN2, CD59,
MSX1, RETREG1, SORBS1, NRN1, HLA-B, PRR5L, AP1S1, CD99, HSD11B1, DIRAS3, CYFIP2, ITIH5, ATP5F1E, ACKR1, PAN2, OSMR, COMP, MFSD12, ITGA6, CHAC1, RAB40B, GPX3, ZMYND8, ACTB, MAP4K4,
RBM34, GPATCH8, ZBTB10, BPHL, LTB, COL9A3, DDX3Y, HLA-F, FABP7, ASCL1, CDKN2A, RCAN1, SDC2, ABCG1, NKX2-2, SLC6A3, EIF1AY, CHCHD7, ITPKB, PTCH1, RNASET2, COL9A2, SCD, GNAS, COL18A1,
HACD3, SORL1, HMG20B, CHI3L2, GTF2I, CYTL1, NOSIP, SERPINA5, ATP1B3, SPARC, SPOCK2, APOD, FABP4, AKIRIN1, NUP85, PLCB4, NTM, NOX1, CH25H, HMBOX1, CHKA, B4GAT1, FGF18, VWA5A, PODXL,
RPA3, CDK2AP1, CASP2, ATP1A2, NSA2, TSPAN7, GSN, JTB, ATP9A, UBE2S, RUBCNL, CRIP2, KIF14, ELOVL4, SH3BGR, SLC1A4, GPC3, EMP2, OXA1L, FRZB

Gene set: KU-C103885
